Set: BRD-K37161540
Species: Homo sapiens
Database: Harmonizome dataset LINCS L1000 CMAP Chemical Perturbation Consensus Signatures
Set type: small molecule perturbation
Association: gene-small molecule associations by differential expression of gene following small molecule perturbation
Measurement: gene expression by L1000 assay

Increased expression (188):
PSMG1, GJA1, OSBPL3, PRRX1, IGFBP3, ZNF395, SNX13, CIAO2B, ACYP2, ACTA2, KLHL12, RHCG, GPHN, HSBP1, LOC730101, CAAP1, SSBP2, TSN, UBA6, COMMD3, NAA35, ANKRA2, DYNLT1, JAKMIP2, UBXN4,
PDCD2, GGA2, PEX7, PAM, CTSB, PTPRF, RSU1, SDC2, TRDMT1, ORC2, SLC2A10, SIRT4, SNX7, HTRA1, BMPR1B, MTREX, NAA11, TMEM231, MSR1, ARF3, DARS1, TSEN2, SMARCD3, SLC30A5, RARRES1,
ARL1, SLN, INVS, ADAM9, MAP3K2, LMAN1, RIDA, ART3, UBASH3A, RFTN1, RHOBTB3, E2F5, ACTR1B, TM6SF1, FZD6, SCAMP1, ABCB7, ZEB1, RAB3GAP2, CDKN2AIP, HAND1, ACTG2, CAV2, MARCHF1, EEA1,
CIB1, SAP30, PSMB1, MBD4, NTRK2, SMARCA1, UBE2E1, TMED10, NIT1, ENOSF1, HDGFL3, RAB27A, WDR12, ARSJ, SPEG, LOX, GFAP, LPXN, PMPCA, ABCA1, PTPRK, IKBKE, OXTR, RPRD1A, APIP,
FCGBP, AGL, SNTB1, NFU1, AKAP1, PLEKHS1, SUPT7L, PDE8B, ARL4C, RGS13, FASTKD1, PGK1, KCTD20, COL4A3, SNORA21, PSG5, LAMTOR5, RND2, ALOX5AP, GABRP, MAP2K6, CHI3L2, FGFR2, PACRG, RPLP0,
COL4A1, PTBP3, SH3BGR, SOCS1, PODXL, TIA1, RAP1A, AKAP11, TPST2, SLC1A1, MCM3AP-AS1, HLCS, HOPX, ECHDC1, FBN1, F12, ZNF248, SERPINA3, DUOX1, PLAAT4, ACOT13, EPCIP, EXOC5, VAMP4, MREG,
TPD52L1, RNF7, AKIP1, DCPH1, GSR, AK2, SCRN3, PAN2, RHOT1, PPP1R3C, BMERB1, PRELID3B, FABP5, PMS1, ID3, NRAP, CXCL11, TFCP2L1, PRCP, COQ9, EHF, DENND1B, C17orf75, PSRC1, ARHGEF6,
STEAP3, MRPL48, IFI16, PTCD3, MBTPS2, DENND2B, VPS54, CSF1, AGFG2, TRMT61B, NAV2, ATP10D, AUH

Decreased expression (208):
PIM2, IER2, IP6K1, DDX27, LILRA3, UBN1, MMP17, DDAH1, SERINC3, SULT4A1, CCDC9, FOXO3, UBB, DMTN, ADGRE3, GNB1, DLX2, LMTK1, AP2S1, TMEM151B, DGCR5, TBC1D30, TNN, TSEN34, CNPPD1,
CACNA2D3, TMCC2, NR4A1, BCORL1, NCDN, TRAIP, POU2F2, E2F1, CHRNA10, IFIT3, EPB42, BUD23, AAR2, SYT1, TOMM34, STAU1, DOHH, LAMP5, PSPC1, RAB11FIP5, FAM182A, ZNF768, CD2BP2, NYX, NTRK3,
GIT1, PPP1R15A, UBE2S, MUL1, LAMP1, ZNF592, RETREG3, CPA4, ZFHX2, HSPA1A, ALAS2, YY1AP1, VRK3, TARP, HSPA12A, PDIA3, SELP, CXCR2, CDKN2D, SLC3A2, PRKRIP1, ZNF672, KCNA10, TFF1, MAP2K3,
IP6K2, FBXO46, PTGER4, TRPV5, AJAP1, MX2, OCRL, PDZD7, KLHL18, FCN1, AHSP, HSPA1L, CRISPLD2, TRIM58, GARS1, RBM22, FXR2, JUND, GEMIN7, ZNF419, HLA-G, KLF10, FBXO7, PTH1R, FAXDC2,
EGLN2, RAE1, BTN2A3P, SLC8A2, SLC68A1, PRKCZ, MEOX1, KRT9, FOXJ3, MIIP, PIK3CD, DCAF11, AURKAIP1, PPM1D, TOB2, TMEM127, PSD, MAFF, FAM53C, ACTR1A, LIM2, CES1P1, KDM4A, HOXD9, STIP1,
TLE6, TOP1, PF4, FRAT2, ZNF8, PLEKHO2, SPINT3, BASP1, LSR, ALOXE3, HBD, TRMT61A, SLC25A44, UBE4B, RETREG2, FMNL1, KCNMB4, ZDHHC18, SNRK, REEP4, TMSB10, GPATCH3, KLRK1, MBOAT7, ITGA2B,
PHC2, DAPK3, IGF2-AS, ACE2, SLC12A9, ACTR5, RPRD2, PLEKHG3, TENT5C, THAP3, USP19, OMD, HOOK1, RYBP, TRIM62, DOLPP1, PSAP, SIAH2, BRD1, HNRNPUL1, BCL2L1, PSMC3IP, ARPC5L, CELA2B, ERP29,
PRDM14, FKBP2, CCNA2, ZNF629, NELL1, LETM1, KLC2, ZNF444, CCNJL, DNMT3B, KIFC3, F11R, ADRA2A, ZMPSTE24, LAX1, BMP8B, SMOX, CD200, NECTIN2, BEAN1, MAFB, MEF2D, ECHDC2, GBA3, TYRP1,
AHCTF1, SMG7, ZNF134, EXOC3, SEMA4C, CTNNBL1, SLCO4C1, GPRC5D
